Set: Arbutin_SW 1088
Species: Homo sapiens
Database: Harmonizome dataset Tahoe Therapeutics Tahoe 100M Perturbation Atlas
Description: Arbutin perturbation in SW 1088 cell line (Tahoe Therapeutics)
Set type: drug perturbation
Association: gene-drug perturbation associations by differential expression of gene following drug perturbation
Measurement: gene expression by RNA-seq

Increased expression (100):
COL6A3, NAMPT, B2M, LDHA, MYH9, HLA-B, SPARC, ERO1A, FAM13A, GAPDH, SOD2, SDC4, HSPA5, CANX, ARRDC3, HLA-A, HOOK2, WTAP, WAC, TNIP1, ATP13A3, DSCAM, FTL, CD109, UBC,
XBP1, KMT2E, SLC2A1, ZC3HAV1, HELZ, ITGA5, ANXA1, INSIG2, YTHDC1, DDX17, NDRG1, PDIA4, ITCH, RSAD2, SLC16A1, FNDC3B, IL6, NR3C1, ACSL3, IRF1, SPAG9, DDIT4, SSBP2, BHLHE40, QKI,
HSP90B1, GOLGA4, YEATS2, TXNIP, PELI1, ZNF292, MATR3, SFTPA2, SERPINE1, OGT, AFF4, FNDC3A, APLP2, AKAP9, PCBP2, CSDE1, PDIA6, XPO1, CYLD, NPM1, STAT3, TNFRSF10B, HNRNPH1, TRA2A, EIF1,
POLR2A, PPP2R2A, B4GALT5, TPM4, UBE2D3, PUM2, P4HA2, RTN4, TSC22D2, USP3, BACE2, PPP1CB, NEDD4L, HNRNPDL, NFKBIZ, UBR2, RICTOR, IFIT3, FOXN2, DDX1, ITM2B, RPS3, KDM1A, WASF2, MTMR4

Decreased expression (100):
IGFBP3, FN1, CDH13, LOX, HMGA2, NRXN3, F3, EGFR, PSD3, CALD1, GLIS3, EXT1, TMSB10, CDK6, VCL, SEMA5A, IMMP2L, GBE1, HIPK2, STC1, TIMP3, COL1A1, AKAP12, FRMD4A, MYOF,
CD44, TNS3, MBD5, PRKCA, BRIP1, RAD51B, NABP1, DST, SMURF1, CXCL8, ITPR1, SLC4A7, PLOD2, PDLIM5, TAS2R14, ITGB1, CHD9, COL1A2, EXOC4, VEGFC, ASAP1, ACTG1, BRAF, RUNX1, HDAC9,
SEC31A, COL7A1, JPH2, FBXL7, RBMS1, MYO1E, CLASP1, RAB31, POTEF, BPTF, MAP4, EGR1, TPST1, VIM, AGAP1, USP9X, KMT2C, FER, COL6A2, INTS6, RAPGEF2, ITGAV, IGF2BP2, HERC4, OSBPL8,
AFF3, SERPINE2, LAMC1, RCOR1, HM13, RBPMS, SETX, PRELID2, OGDH, ABLIM3, PHLDA1, MT2A, ALCAM, TENM3, HSP90AA1, NFAT5, MPRIP, CDC42BPA, DMTF1, SLC8A1, STARD13, CLIC4, SYNPO, MYSM1, ASPH
